Set: A549 THIOTEPA 10UM 24H
Species: Homo sapiens
Database: Enrichr library Sciplex Drug Perturbation Signatures 2025
Set type: genes differentially expressed after treatment with a drug or compound
Resource: https://jaspar.elixir.no/

Up-regulated or higher (500):
KDM4A, DCAF10, PARP14, CRIM1, NRP1, YAP1, RGS17, CARS1, ITGA2, ARID4B, PPP1R9A, RFX3, CRTAP, KRT18, SMAD3, WNT7B, TLN1, HRNR, DST, HKDC1, GCC2, ACSL3, GLIS3, MICALL1, TUBA1B,
PKM, DDX5, SLA2, EIF5B, DIAPH1, CORO1B, PDSS2, GDE1, PPIG, JUN, PCNA, PTPN14, AHCYL1, FDXR, RPL11, DEK, EGFR, TMEM131, CDPF1, EPRS1, BICC1, KMT2A, GDI2, ANP32B, FBXW7,
UBE2B, ZNF217, LIMS1, BCL2L1, TNFRSF12A, RETSAT, SMG1, FRMD5, NEDD9, REV3L, TMEM43, PRNP, CWC27, RANBP2, LCOR, TRPC4AP, RPS9, CSNK1D, XPC, DZIP3, PLK2, DOCK5, TUFM, GAPDH, EREG,
HERC4, SND1, GNE, PTEN, UBC, CFLAR, ATG7, VCP, AHNAK2, MICU1, AKAP13, RPS23, PELP1, ANXA1, BABAM2, ZNF219, AKR1B10, DNAJA3, RPLP0, GALNT10, MCPH1, LTN1, NRCAM, SFTPA2, ATP5F1B,
TRMT112, RPS2, HUWE1, MDM2, LRP10, IPO7, RALA, RPS8, NUBPL, PPP4R3B, CCNI, GPX2, ANKRD33B, SKIC3, MARK2, ATP2B1, IFRD2, MRPS18A, ANKRD26, ZFP36L1, DSC3, GSK3B, TIGAR, ANXA11, LMAN2,
PRMT1, PCNX2, AP1S3, BLTP1, UQCRFS1, GALNT1, RPS20, CBX5, BRD2, TRIB3, SAMD4A, EIF4G2, NIPBL, POFUT3, TAGLN2, IRF2BP2, THOC2, PAWR, TPR, FBN2, PRDX5, HADHA, MACF1, UBR4, NBDY,
SET, ANKRD17, SELENOS, QKI, H1-10, HDLBP, MAFK, DRAM1, SEMA3C, ANKRD28, CDC42EP3, PCSK5, POLH, RPS4X, GULP1, GOLGA4, FAT1, RPL23A, SYNJ2BP, SUSD6, CYFIP2, PAPPA, SSH2, DYNC1H1, TFPI,
KDM5A, TASOR2, PDLIM5, PTGS2, SYNRG, SMG5, CDC50A, EEF1D, ARFIP2, SPTBN1, LACTB2, RALGAPB, SARS2, PDIA6, RPL3, TGFB2, IL10RB, KCNH8, ATG5, NTPCR, CUEDC1, NQO1, LMO7, DNMBP, AKR1B1,
PLCD3, RPL14, CEP350, PTPRF, CAPN2, DNAJC7, EDEM2, SPTAN1, SLC3A2, EEF2, ZNF37A, SENP5, GPRIN3, DSG2, CA12, PPIP5K2, MAP1B, LDHB, KRT81, RPL27A, SHC1, CANX, OSGIN2, VPS72, PCNX1,
CPEB4, FKBP3, U2AF2, FASN, STAT3, NCOA7, PTP4A1, S100A6, CHD9, ITSN2, MEF2A, RPL15, SOCS4, PIGO, ELF3, SDC1, CADM1, ESYT2, ARFGEF1, PLXNB2, CNOT1, ANKLE2, TMBIM6, NUDC, SERTAD1,
PLCE1, GLB1, ADGRG6, THADA, TCF12, ECT2, PON2, RPSA, MYO1B, SUZ12, DUSP16, CHCHD10, DSPP, S100A10, GOT2, RPS3, SEC31A, ATRX, FLNA, ASTN2, AP2B1, KDM4B, MAP7, RPS27L, RBMS1,
SYTL2, SESN1, NOX1, PPP1R7, U2SURP, STOM, ADAM10, PRDX1, JPT2, SYT1, DDB2, SMC4, AUP1, ECHS1, RPS11, SLC26A2, SMARCA1, UBL4A, PPM1D, CCDC47, PCNP, RPL4, AHNAK, IMMP2L, ATF6,
NME1, IARS1, S100A4, COL4A5, RND3, CCT3, CLIP1, TRIML2, IGFBP4, PHLPP1, AGR2, AKR1C3, MYH9, LOC112694756, EIF3A, PHLDA3, YY1, TNFAIP8, H4C3, TRIM28, ROCK2, PSME4, UBASH3B, ACTG1, RTN4,
NAE1, MPV17, RNASEK, MARCKS, SLC7A11, COQ8B, SLTM, GPC1, MSI2, IGF1R, PTPRM, FBXW4, SRP54, TNFSF15, ALCAM, FXYD5, EIF3I, MLLT3, FAM234A, APOBEC3C, PTOV1, CAPRIN1, RFX7, IKBIP, FANCL,
TM7SF3, DCBLD2, POTEF, ADD1, LURAP1L, CLIC1, MACROH2A1, PTPRK, AK1, MBD4, BAX, SESN2, THSD4, GNA12, NXN, TSPAN5, ALDH3A1, FDFT1, HEATR1, TCTN1, IST1, BLVRB, ELMO1, RBPMS, UTP20,
DDX6, TRIP12, RRM2B, CTSD, ARHGDIA, ABCF1, PGM2L1, SEC61A1, SLC35B4, SMAP1, NRG1, RPL37A, TRIO, MUSK, MBNL1, NBEA, SRGAP1, PSMB3, CSNK1G1, RBM25, STT3B, BDP1, EIF1, SCD, CHURC1,
AARS1, UCHL1, CD151, SLC7A5, POLR1A, ZFAND5, BBC3, SPECC1, KAT6A, UBTF, IGF2BP1, NTN4, CYP20A1, RRP7A, KMT2E, ENO1, MYOF, AXL, TTLL10, ASCC3, CCT7, GCN1, TAF7, ABCA12, PPP1R15A,
PDZD8, SLC35F3, GDF15, GSTCD, TBK1, STK39, ATP5F1A, CDKL1, KRT7, TKT, BAZ2B, HMGCS1, AKIRIN1, CPEB2, MIER1, ZKSCAN1, AKAP12, ZDHHC24, COX8A, NR3C1, OSBPL3, TES, IQGAP1, SYNE1, CD81,
RBM19, PFN1, ARL4C, KPNB1, ABL2, GRIN2B, ZNF800, SERBP1, CSGALNACT1, CAPNS1, UTRN, CNOT7, TRAM1, GOLGB1, METTL8, NEDD4, ARHGAP29, LAMA5, CADM2, VPS53, DDX56, MYO5A, MAP3K13, RACK1, PHPT1,
CALR, USP53, RBMS2, SLC38A1, PSMA5, KRT8, COX5A, MICAL2, ADAM9, ACTR2, YBX3, JAK1, PPM1G, SRRM2, PPA1, PPFIBP1, KDM6A, ANXA5, ZC3H3, RPS19, KLF6, SKAP2, AREG, PA2G4, SCRN1

Down-regulated or lower (499):
ABCC1, ABCC2, ABCC3, ABCC4, ABHD18, ABHD2, ABHD3, ABI2, ABR, ABTB3, ACACA, ACBD5, AGAP1, AHI1, AKR1A1, ALDH3B1, ANK3, ANKRD27, ANLN, ANXA4, AOPEP, ARFGEF2, ARHGAP12, ARHGAP21, ARHGAP26,
ARHGAP42, ARHGEF28, ARID1B, ASAP1, ASAP2, ASH1L, ASPH, ASPM, ATAD2, ATAD2B, ATL2, ATP11A, ATP11C, ATP1B1, ATP1B3, BICD1, BMPR2, BOD1L1, BRD10, BRD3, BRIP1, CACNA1D, CACNA2D1, CACNB2, CAMK1D,
CAMK2G, CAMKMT, CCND1, CD44, CD55, CD99L2, CDC27, CDC42BPA, CDC42BPB, CDCA2, CDKAL1, CEACAM6, CENPF, CEP20, CHD7, CLASP1, CLINT1, CLU, CMIP, CMSS1, CNOT2, CNOT6, CNTN1, CNTNAP3B, COBL,
COP1, CPT1A, CRK, CRTC3, CTNNA1, CUX1, CYB5B, CYFIP1, CYP24A1, DAPK1, DARS1, DCAF5, DENND5B, DEPDC5, DFFA, DGKD, DHDDS, DHX32, DIAPH2, DIAPH3, DIP2B, DIS3L2, DLGAP3, DNAAF9, DNAJC5,
DNM1, DNPEP, DPEP2, DYNC1LI1, DYNC2I1, ECPAS, EFNA5, EHBP1, EIF4B, ELF2, EML4, EMP2, ENSA, EP300, EPB41, EPC1, EPN2, ERC2, ERMP1, EXOC4, EXOC6B, EXT1, EZH2, FAF1, FANCC,
FANCI, FARS2, FBXL20, FBXO17, FBXO28, FCHSD2, FGD6, FGG, FHIT, FILIP1, FN1, FNDC3B, FOXK1, FOXP1, FRMD3, FUT8, GALNT15, GCLC, GCLM, GCNT2, GEN1, GFPT1, GGA2, GLG1, GMDS,
GMPS, GNA13, GNPDA1, GOLGA3, GOLM2, GPATCH8, GPCPD1, GPR107, GPR135, GPR39, GPRC5A, GRAMD1A, GRAMD1B, GSR, GTF2I, HDAC8, HECTD1, HECTD4, HECW1, HERC1, HERC2, HIP1, HJURP, HM13, HOMER2,
HPCAL1, HSPA4, HSPD1, IGSF11, IQCB1, IREB2, ITFG2, ITGB1, JMJD1C, KANK1, KANSL1, KHDC4, KIAA0232, KIAA0319L, KIF14, KIF23, KLF13, KLF5, KLHL5, KPNA3, KPNA4, LARGE1, LARP4B, LBR, LIMCH1,
LIMD1, LLGL2, LMNB2, LMTK2, LPCAT3, LPGAT1, LPP, LRMDA, LUC7L, LYRM4, MAGI3, MAML3, MAP2K5, MAP3K14, MAP4, MAPK14, MARCHF7, MAST2, MBTD1, MCU, MEGF8, MEGF9, MEIS3, MIS18BP1, MKI67,
MKLN1, MORF4L1, MPG, MPHOSPH9, MPRIP, MTDH, MTHFD2L, MTUS1, MUC5AC, MUC5B, MVP, MYADM, MYH10, MYO10, MYO1D, MYO1E, MYO5C, MZT2A, NAA25, NAT10, NCAPD2, NCAPG2, NCEH1, NCKAP5, NCOA3,
NCOR1, NCOR2, NEBL, NECTIN2, NEK9, NEO1, NETO2, NFIB, NINL, NLN, NMT1, NPAS2, NR4A2, NRDC, NSD2, NSMCE2, NT5C3A, NTRK3, NUCB2, NUP153, NUP54, OGT, OPHN1, OSBPL10, P4HA1,
PACS1, PACS2, PARD3, PARD3B, PARPBP, PATJ, PBX1, PDE10A, PDE3A, PDE4B, PDE4D, PDE8A, PDK4, PDS5A, PEAK1, PHC3, PHGDH, PIAS1, PIBF1, PIK3CB, PITPNA, PLA2R1, PLAUR, PLCB4, PLEKHA1,
PLEKHA5, PLEKHA7, PLIN4, PLOD2, PMEPA1, POC1B, POLK, POU2F1, PPM1H, PPP1R21, PPP3CA, PPP6R2, PRC1, PRELID2, PRIM2, PRKAA1, PRKCA, PRKDC, PRR11, PRTG, PSEN1, PSMB7, PSMD8, PTDSS1, PTGES2,
PTGR1, PTK2, PTPN9, PTPRA, PTPRJ, PUM2, PUS7, R3HDM1, RAB10, RAD9A, RAI1, RALY, RAP1B, RAP1GAP2, RAPH1, RARRES1, RBFOX3, RBL1, RBL2, RBM26, RBM39, RBM6, RCOR1, RGS3, RHOBTB1,
RHPN2, RICTOR, RILPL1, RNASE12, RNASE3, RNF149, RNF213, ROBO1, RPL19, RPL29, RPL8, RPS5, RPS6KA3, RPS7, RPTOR, RSU1, RTN4IP1, RUFY1, SCAI, SCN8A, SCN9A, SEC14L1, SEC23A, SERINC5, SERPINA2,
SESTD1, SETD5, SEZ6L2, SHANK2, SIK3, SIPA1L3, SLC12A2, SLC23A1, SLC25A2, SLC25A43, SLC2A13, SLC30A5, SLC38A9, SLC39A11, SLC45A4, SLC6A6, SLIT3, SMAD2, SMAD6, SMIM14, SMOX, SMURF2, SMYD3, SOCS5, SOS1,
SPATS2, SPSB1, SREBF2, SREK1, SSH1, ST3GAL2, ST6GAL2, ST8SIA4, STK24, STRBP, STX8, TACC1, TALDO1, TANGO6, TAOK1, TAOK3, TASP1, TBC1D15, TBC1D8, TBCK, TBL1X, TBL1XR1, TCF7L2, TESC, TET1,
TFAP2A, TFCP2, THEM4, THSD7A, TLE5, TLN2, TMC5, TMCC1, TMEM184B, TMEM87B, TMTC2, TNFRSF1A, TNPO1, TNRC18, TOP2A, TPCN1, TPD52L1, TPM4, TPT1, TRA2A, TRIM13, TRIM37, TRPM7, TTC19, TTC28,
TUBB, TUBD1, TXN2, TXNRD1, UBA2, UBE2D2, UBE2H, UBE2K, UBE2O, UBE2Q2, UBE2R2, UBE3C, UBN2, UCK2, UGDH, UNC13B, USP15, USP32, USP33, VKORC1L1, VMP1, VPS50, VPS54, VTA1, WAC,
WASHC5, WASL, WDFY3, WDR44, WTAP, WWC2, WWOX, WWP1, WWTR1, XIAP, YME1L1, YTHDF2, YWHAQ, YWHAZ, ZBTB20, ZC3HAV1, ZCCHC7, ZHX3, ZMYND8, ZNF280C, ZNF609, ZNF652, ZNRF3, ZSWIM6
